# KDM2B KD MOUSE GSE41298 CREEDSID GENE 1376 UP

Organism: Mus musculus (genes given as human orthologs)
Source: ChEA3 benchmark signatures
Content: genes that go up after a single transcription factor is knocked out, knocked down or overexpressed (GEO study)

Genes (189):
PRMT8, RIPK1, TCF15, NEFH, HS3ST1, NELL1, RIPK3, ITGA8, PDGFRA, GAS2L1, SAMD9L, HMGCLL1, RHBG, NES, GSG1, MCTP2, CCNJL, CD80, NT5E, MCC, PHLDA3, PON2, SFN, SRGN, TIMM21,
RNF128, RGS20, GATA6, ST6GAL2, ANXA5, SYCP1, MYC, PTGES, PMAIP1, TMEM92, APOBEC2, SKIDA1, EPAS1, EMP1, ZBTB7B, ANKRD34A, NOA1, MIDN, ITGA3, CAPN2, SP110, EOMES, EPHA2, PLA2G7, FLRT3,
CCL3, SERPINE2, MAP1A, TBX15, FOXQ1, PLAUR, CCDC85A, ARHGEF12, MIR300, PLK2, SYNDIG1, HSPH1, PAX8, SLC6A1, ESAM, BCL11A, TENM4, DYRK3, EIF1, GATM, RPS13, IGDCC3, NETO2, DAPK1, CD180,
SRXN1, CD34, FBP2, NPTX2, BCORL1, SCN3B, LEF1, TGM3, FBP1, F2RL1, NECTIN1, ATP2A3, GBX2, IGSF21, KLB, HPDL, GPC4, DCBLD1, BIN1, TRIB1, CASP8, RIPPLY3, SMAD7, CDH5, MTHFD2L,
RTKN, NPR3, PLCD3, SOX7, HEXIM1, RHOBTB1, ENC1, NOSTRIN, DKK1, CPPED1, LAMC2, HUNK, SLC25A10, UBASH3B, CHRNA9, DAZL, MTCL3, HNF1B, DEF6, NQO1, CBR3, UCMA, COMMD3, NXPH4, ISLR2,
CRIP2, ROBO4, PERP, TBX20, LPAR6, DDIT4L, ZC3H12A, RIPK4, BMP4, ACP7, RUNX1, INSYN2B, GPR83, MCAM, PAPSS2, RPP25L, CPE, GSTO1, VSTM5, DAB2, BMP8A, MAP3K20, MEIS2, MUC3A, BAIAP2,
RASL11A, FJX1, RAET1E, AMOT, WDR35, IGFBP7, SNORA26, NRG1, DAB1, LMO4, NLRC4, CNTFR, KRT8, ARAP2, EXOC3L1, MRAS, HAL, HOPX, PHLDA1, CCND2, TLCD1, ID1, GRIA3, VEGFC, LONRF2,
ABHD5, RCN1, TMEM79, FOXD3, EID1, PNP, POU2F3, CYYR1, ANO3, SNORD14E, CUBN, SACK1H, SNORD14D, RBBP6
